Set: gelsemine-2162
Species: Homo sapiens
Database: Harmonizome dataset CMAP Signatures of Differentially Expressed Genes for Small Molecules
Set type: small molecule perturbation
Association: gene-small molecule associations by differential expression of gene following small molecule perturbation
Measurement: gene expression by microarray

Increased expression (99):
- SGPP1 (sphingosine-1-phosphate phosphatase 1)
- TJAP1 (tight junction associated protein 1)
- RTL8A (retrotransposon Gag like 8A)
- SIGLEC7 (sialic acid binding Ig like lectin 7)
- FLVCR2 (FLVCR choline and putative heme transporter 2)
- HEYL (hes related family bHLH transcription factor with YRPW motif like)
- DND1 (DND microRNA-mediated repression inhibitor 1)
- WDR25 (WD repeat domain 25)
- NEK11 (NIMA related kinase 11)
- MTAP (methylthioadenosine phosphorylase)
- ZNF639 (zinc finger protein 639)
- TAPT1 (transmembrane anterior posterior transformation 1)
- SENP7 (SUMO specific peptidase 7)
- EFHD1 (EF-hand domain family member D1)
- GABBR2 (gamma-aminobutyric acid type B receptor subunit 2)
- COPZ2 (coat protein complex I subunit zeta 2)
- GK (glycerol kinase)
- ZC3H7B (zinc finger CCCH-type containing 7B)
- CASZ1 (castor zinc finger 1)
- AGPAT4 (1-acylglycerol-3-phosphate O-acyltransferase 4)
- ABCB4 (ATP binding cassette subfamily B member 4)
- PRELID3A (PRELI domain containing 3A)
- PTPN13 (protein tyrosine phosphatase non-receptor type 13)
- PICALM (phosphatidylinositol binding clathrin assembly protein)
- GRM1 (glutamate metabotropic receptor 1)
- PTEN (phosphatase and tensin homolog)
- UBE2I (ubiquitin conjugating enzyme E2 I)
- GALC (galactosylceramidase)
- CEP68 (centrosomal protein 68)
- SPDEF (SAM pointed domain containing ETS transcription factor)
- SH3BP1 (SH3 domain binding protein 1)
- HPX (hemopexin)
- UBOX5 (U-box domain containing 5)
- ADAM28 (ADAM metallopeptidase domain 28)
- GPR20 (G protein-coupled receptor 20)
- STOM (stomatin)
- NAB1 (NGFI-A binding protein 1)
- ELK4 (ETS transcription factor ELK4)
- DGAT1 (diacylglycerol O-acyltransferase 1)
- B9D2 (B9 domain containing 2)
- EIF1 (eukaryotic translation initiation factor 1)
- EIF5A2 (eukaryotic translation initiation factor 5A2)
- WRAP53 (WD repeat containing antisense to TP53)
- GSK3A (glycogen synthase kinase 3 alpha)
- BTNL3 (butyrophilin like 3)
- GVINP1 (GTPase, very large interferon inducible pseudogene 1)
- ARHGDIA (Rho GDP dissociation inhibitor alpha)
- RUFY3 (RUN and FYVE domain containing 3)
- RTEL1 (regulator of telomere elongation helicase 1)
- SKAP1 (src kinase associated phosphoprotein 1)
- LSM14B (LSM family member 14B)
- ENTPD7 (ectonucleoside triphosphate diphosphohydrolase 7)
- SIGLEC9 (sialic acid binding Ig like lectin 9)
- MMP25 (matrix metallopeptidase 25)
- HLCS (holocarboxylase synthetase)
- PTPRF (protein tyrosine phosphatase receptor type F)
- TRMT9B (tRNA methyltransferase 9B (putative))
- H1-5 (H1.5 linker histone, cluster member)
- DDX28 (DEAD-box helicase 28)
- ALDH1L1 (aldehyde dehydrogenase 1 family member L1)
- OAS2 (2'-5'-oligoadenylate synthetase 2)
- CIAO3 (cytosolic iron-sulfur assembly component 3)
- IFT74 (intraflagellar transport 74)
- NDUFA2 (NADH:ubiquinone oxidoreductase subunit A2)
- ACTA2 (actin alpha 2, smooth muscle)
- CNOT9 (CCR4-NOT transcription complex subunit 9)
- HEMK1 (HemK methyltransferase 1, mitochondrial release factors N(5)-glutamine)
- SEMA4C (semaphorin 4C)
- NIPAL2 (NIPA like domain containing 2)
- AGTPBP1 (ATP/GTP binding carboxypeptidase 1)
- MAPK8IP1 (mitogen-activated protein kinase 8 interacting protein 1)
- FEZ1 (fasciculation and elongation protein zeta 1)
- EPHB2 (EPH receptor B2)
- RGS19 (regulator of G protein signaling 19)
- RAPGEFL1 (Rap guanine nucleotide exchange factor like 1)
- PYCR3 (pyrroline-5-carboxylate reductase 3)
- SHMT1 (serine hydroxymethyltransferase 1)
- BORCS6 (BLOC-1 related complex subunit 6)
- RIPOR1 (RHO family interacting cell polarization regulator 1)
- SIN3B (SIN3 transcription regulator family member B)
- ATP10A (ATPase phospholipid transporting 10A (putative))
- APAF1 (apoptotic peptidase activating factor 1)
- KCNS1 (potassium voltage-gated channel modifier subfamily S member 1)
- AGGF1 (angiogenic factor with G-patch and FHA domains 1)
- KIAA0040 (KIAA0040)
- SIL1 (SIL1 nucleotide exchange factor)
- GEMIN7 (gem nuclear organelle associated protein 7)
- SMC1A (structural maintenance of chromosomes 1A)
- GPR135 (G protein-coupled receptor 135)
- BIK (BCL2 interacting killer)
- CNNM4 (cyclin and CBS domain divalent metal cation transport mediator 4)
- CRP (C-reactive protein)
- VPS13B (vacuolar protein sorting 13 homolog B)
- FGF9 (fibroblast growth factor 9)
- ADGRL1 (adhesion G protein-coupled receptor L1)
- FOXG1 (forkhead box G1)
- AURKA (aurora kinase A)
- REC8 (REC8 meiotic cohesin complex component)
- NDE1 (nudE neurodevelopment protein 1)

Decreased expression (99):
ACAD10, APOBR, ARG1, ASH1L, ATP8B2, AVPI1, B4GALT2, BRAF, C5, CA11, CCDC186, CNTN1, CORO7, CTNNBIP1, DCUN1D2, DHRS3, DOK5, DZANK1, ELP6, ERCC4, ERN2, FBRS, FNBP1L, GAMT, GDPD3,
GJA1, GNL3LP1, GPR19, GRIP2, GTF3C5, H2AC8, H4C4, HDHD3, HECTD3, HLA-DMA, HYAL3, INF2, INPPL1, ITGA10, LRP5, LY6G6C, MAK, MAPK3, MBD5, MED15, MKS1, MX1, MXD3, MYOZ3, NAA80,
OPA3, PCDHGB5, PECR, PIK3R2, POMZP3, PPM1H, PPP1R3C, PPT2, PRAMEF11, PREX2, PROCR, PRSS53, PTCD1, RAB33A, RAB3IL1, RETN, RHBDF1, RHBDF2, RNF122, RNF39, S1PR4, SCD5, SCGB2A2, SLC2A8, SNIP1,
SPON2, STARD3, STX17, TCTN1, TEC, TMEM120B, TMEM212, TNFSF9, TRAF2, TRNAU1AP, TTC23, USP19, VCPIP1, WDR91, XRCC3, ZBTB25, ZBTB39, ZKSCAN3, ZNF197, ZNF225, ZNF345, ZNF528, ZNF749, ZNF93
